Organism: Homo sapiens
Source: Enrichr library Sciplex Drug Perturbation Signatures 2025
Set type: genes differentially expressed after treatment with a drug or compound
Resource: https://jaspar.elixir.no/

Up-regulated or higher (500):
ABCA5, ABHD18, ABHD3, ABTB3, ACAD10, ACOX1, ACSL3, ACTG1, ACYP2, ADAM10, ADCY9, ADI1, AFDN, AFF1, AFMID, AGTPBP1, AHCYL2, AHNAK2, AK1, AKAP9, AKR1B1, AKR1C1, ALCAM, ALDH3B1, ALG13,
ALMS1, ANKLE2, ANKMY1, ANKRD11, ANKRD26, ANXA1, ANXA2, APLP2, APP, ARHGAP17, ARHGAP21, ARHGAP35, ARHGAP5, ARIH1, ARL8B, ARMC9, ASCC3, ASPH, ATF6, ATF7IP2, ATG4B, ATOSA, ATP1A4, ATP1B3, ATRX,
ATXN3, B2M, BASP1, BCAP31, BCKDHB, BMPR2, BMS1, BRCC3, BRD2, BZW2, CADM2, CALM1, CALM2, CARS1, CAVIN1, CBX5, CCDC47, CCDC91, CCT2, CD151, CD81, CDC123, CDC25B, CDK13, CDK19,
CDYL, CELF1, CENPF, CEP290, CEP85L, CFDP1, CHCHD3, CHKA, CHST11, CLTA, CLU, CNOT4, COG5, COL5A2, COX15, COX5B, CSE1L, CSNK1A1, CST3, CTNND1, CTSB, CTSD, CUL1, CUL3, CYP20A1,
DAG1, DAPK1, DARS1, DCBLD2, DDX46, DDX50, DENND4A, DGAT1, DHCR7, DHX29, DNM3, DOCK7, DPYSL2, DYNC1LI2, DYNC2H1, EEF2, EFNA5, EIF3H, EIF4A3, EIF4G2, EMC10, ENO1, ENOSF1, EPHX1, EPRS1,
EPS8, EVL, EYA4, FAM120B, FBXL2, FBXL20, FBXO11, FERMT2, FGD6, FGG, FMNL2, FNBP1, FNDC3A, FNDC3B, FOXRED2, FRK, FRMD5, FTH1, FTL, GAK, GALNT1, GAPDH, GCLC, GCLM, GDE1,
GIGYF2, GLS2, GNPDA1, GNS, GOLGA4, GOLM2, GPC1, GREB1, GRN, GSK3B, H1-10, H2AC6, H2AZ1, H2BC5, H3-3B, HDLBP, HEATR5A, HECTD1, HELZ, HERC1, HERC4, HGSNAT, HMOX2, HNRNPA2B1, HNRNPC,
HNRNPD, HNRNPU, HOMER2, HS2ST1, HSP90AA1, HSPD1, HSPH1, HUWE1, IDH1, IKBKB, ILF3, INPP4A, ITGA3, ITGAV, JAK1, JPT1, KANSL3, KDM6A, KHDRBS1, KIAA0319, KIAA0586, KIAA1958, KIF16B, KIF27, KLHL24,
KMT2C, KRIT1, KRT18, KRT8, KTN1, LAMC1, LCOR, LDHA, LGALS3, LITAF, LOC112694756, LOXL2, LPCAT3, LSG1, LSM8, LURAP1L, MACF1, MAML2, MAP1B, MAP2K4, MAP3K14, MAP3K20, MARK3, MAVS, MBNL1,
MDH2, MDM2, MECR, MED13, MIA3, MICU1, MICU2, MIS18BP1, MLEC, MLH3, MMP24OS, MORC3, MPHOSPH9, MRPL13, MTFMT, MUSK, MYO5A, MYO9A, MYOF, NAA15, NAPSA, NAT8, NCAPD2, NCOA1, NCOA7,
NETO2, NOP10, NPLOC4, NPM1, NQO1, NRAS, NSMCE2, NUDT19, NUFIP2, NUP43, NXN, OAZ1, OGA, OGDH, OS9, OSBPL1A, OSGIN1, OSMR, PABPC1, PAIP2, PARD6B, PCDH9, PCDHB16, PCNX1, PCYOX1,
PDCD11, PDE6D, PDXK, PEAK1, PEG10, PFN1, PHF20, PHGDH, PHKA1, PHLDB2, PIK3C2A, PIKFYVE, PIP5K1A, PKM, PLD3, PLS3, PMS1, PNKP, PNRC1, POLG2, POLR2A, POLR2L, PPIA, PPM1D, PPM1H,
PPP1CB, PPP1R13B, PPP1R21, PRAG1, PRDX1, PREPL, PRKAA1, PRKAR1B, PRKAR2A, PRKRIP1, PRMT3, PRNP, PRR14L, PRRC2B, PRRC2C, PSMF1, PTCD3, PTEN, PTGES3, PTK2B, PTMA, PTMS, PUM3, PUS7, RAB11FIP3,
RABGAP1, RACK1, RALGAPA1, RALGAPB, RALGPS2, RBM15, RBM6, RBMS1, RCOR1, RERE, RETREG3, RETSAT, RNF115, RNF149, RNF34, RNPS1, RPL12, RPL13A, RPL14, RPL27A, RPL28, RPL8, RPLP1, RPRD1A, RPS16,
RPS19, RPS2, RPS24, RPS27L, RPS4X, RPS5, RPS6, RPS6KA5, RPS7, RPSA, RTN4, RYBP, SCN9A, SEM1, SERINC5, SETD2, SKAP2, SKP1, SLC16A1, SLC1A5, SLC20A2, SLC25A37, SLC2A13, SLC30A6, SLC38A1,
SLC44A1, SLC9A7, SLFN5, SMAD3, SMARCC1, SMC4, SMC5, SMCHD1, SMG1, SMYD3, SNRNP200, SNRNP70, SNTB2, SNX29, SNX5, SOD1, SPAG9, SPATA7, SPTLC2, SQSTM1, SRGAP1, SRRM1, SRRM2, SSB, STAT1,
STAT3, STAU1, STIP1, STK24, STRBP, STRN3, STXBP5, SYNE2, SYNJ1, SYNRG, TAF15, TANC2, TAOK1, TARBP1, TARS1, TASOR2, TAX1BP1, TBC1D9, TBK1, TC2N, TCAIM, TEX264, TFDP2, TFPI2, TGFBI,
THADA, TLN1, TLN2, TM7SF2, TMBIM6, TMEM135, TMSB10, TNFRSF10B, TNPO1, TOB1, TOMM20, TP53I3, TPD52L2, TPI1, TPR, TRA2A, TRA2B, TRAP1, TRAPPC12, TRAPPC9, TRIM28, TRIM37, TRPC1, TRPM7, TTC3,
TUBA1C, TUBB6, TXN2, TXNRD1, UBA2, UBAP2, UBB, UBE2H, UBE3D, UBL4A, UBR2, UBR3, UBR5, UCHL1, UCP2, UGDH, UGGT2, UQCRC1, UROS, USP32, USP48, USP49, USP8, USP9X, VAPA,
VCP, VIM, VPS13B, VPS13C, VPS72, WDFY3, WDPCP, WDR26, WDR27, WDR70, WNK1, XPR1, XRN2, XRRA1, ZC3H13, ZDHHC20, ZDHHC5, ZFAND6, ZHX3, ZNF407, ZNF518A, ZNF592, ZRANB1, ZSWIM6, ZZEF1

Down-regulated or lower (500):
NEDD4 NTN4 SRSF4 SGCD PM20D1 FZR1 ARB2A RNF213 PTPRJ TRPC4AP SFI1 FOXK1 RBMX CPLX2 TRAM1 PLCH1 WWC1 CNTNAP3B SLC22A3 ZNF609 PON2 KIF13A HSPB1 VPS35L KDM3B
BABAM2 PLEKHA6 MIA2 RAD51B DGKG RAB10 INO80 INVS NUP210 LMNA AKR1B10 UHRF2 UBXN4 ABL2 CUL5 HDGFL3 ERBIN LRMDA KRT81 HIPK2 MZT2A GULP1 ANKFY1 MRPS18B RASAL2
MAP4 FARP1 DENND4C ANTXR1 TET3 CLINT1 GALNT10 ZNF148 SYNJ2 SHTN1 PHF14 FBXL17 PAWR GPRC5A ANXA4 ARHGAP26 FNBP1L BMPR1B SYT1 KANK1 BICC1 ZBTB20 MDM4 DNAJC22 PDE3A
PDE8A ABCC3 PARD3 PTPN11 DGKD METTL16 PLEKHH2 SCD EFCAB14 TPM1 WIPF1 FBXO17 IPO9 KIF2A BRAF TASP1 BCAS1 RNF43 TUBA1B CACNA1D WWTR1 SLC23A1 MGLL MTUS1 HKDC1
TMEM156 ZBTB38 SMAD2 THSD7A ITSN2 RHOT1 CLIP2 DIP2C MED13L BAZ1B RIN2 KANSL1 GCNT2 ANK3 AATF TCF12 SH3D19 PRC1 PHACTR2 IQCB1 PCNX2 AGFG1 NDUFS1 NRCAM SKIL
ARHGAP11B TGFBR2 EIF4G1 NUAK1 TPM4 NSD1 CYB5B RICTOR NUCKS1 STX1A PRKCA TBC1D8 EHBP1 ACER3 CNTN1 TBL1XR1 SPRED2 MCPH1 CPNE4 FKBP10 SREBF2 NCAPG2 ST6GAL2 KDELR1 ELMO1
FN1 KYNU ALDH3A1 AOPEP SMAD6 NOL10 ZFR RNF111 IGSF1 MRTFA SCAPER ASAP1 FA2H P3H2 PTPN12 KRT7 ZNF398 MLPH HIP1 SUCLG2 BMPR1A KMT2E GALNT15 CPSF2 PMEPA1
ATE1 RIN3 PA2G4 TACC2 CP SFT2D2 DGKH GPX2 TMCC1 RPS23 EBF1 GRAMD1A RORA AGR2 JUP SLC35F3 CLIP1 NCOA2 MAP2K5 CDK5RAP2 RPS8 RNF216 MAP7 IGSF11 PAK4
DIAPH3 DNM2 ABCC1 CLOCK AAGAB CA12 RBFOX3 PPP6R3 TACC1 FTO CLDN2 PTGR1 LARGE1 TSEN2 CHD9 PDIA4 PALLD ABHD12 TUBB ZMYND8 NECTIN2 DYM NAP1L1 TRAF3 FANCC
DSPP DFFA ADCY8 TBL1X HGD HNRNPUL1 MYO19 CAMK1D PAPPA KIAA0232 UBE2E3 NFATC3 VPS13D GBE1 GGT1 EGLN1 PSME4 KNTC1 MTA3 B4GALT5 GABRB3 PDLIM5 ACACA LRRK1 RFX7
ARL4C PRKCI TM4SF4 AP1G1 PKP4 CCND3 TNS3 GPATCH8 ZNF280D MKI67 FAT1 TSPAN14 RPS14 ECE1 STAG2 PPCDC MON2 PLA2G4A NRG1 SEPTIN9 MED27 PTPRM PROCR ATP9A MSN
FAM171A1 TTC28 PRKDC WDR62 NVL CD44 LARP1 PTPRK PDE10A PHIP TMOD3 MORC4 LTAP1 ATAD2 SBF2 MORF4L1 CLASP2 TSPAN4 MUC5B SIPA1L3 TCF7L2 TM4SF20 THRB PPP1R9A BRIP1
PIGU EAPP GPCPD1 PPIB DHDDS SPIDR MAML3 RFX2 CSTPP1 HSPA5 NF1 KCNT2 EFTUD2 CEP350 NSD2 KLF12 ARSL KIF21A TCERG1 ERC2 PARD3B CMIP GCNT3 ITCH SLC16A3
ATP2B1 CDC27 ARHGDIA STX8 ARID1A KPNA3 SENP6 GLIS3 NUP62 MISP AAK1 PDE4D MYO10 TNRC18 DENND5B MYDGF LYPLA1 ITGB5 MACROD2 LRP5 IGF1R MUC5AC PPP2R5E DIAPH2 LRRFIP1
DOCK10 PHF3 MYADM ZCCHC7 DCBLD1 IRS1 FHIT LIPH PDE4B CCNI FAF1 ARHGEF28 PER2 FCGBP LGR4 CALR CYSTM1 RABAC1 LIMCH1 PDE7B SMIM44 PACS1 BICD1 PDE7A CUX1
FADS2 NFAT5 DLG5 SLX4IP BAIAP2L1 EPB41L1 SVIL OPHN1 ATXN2 ABR CUEDC1 TNRC6A GALNT2 PLEC MGST1 COMT PHLPP1 IGFBP4 OCIAD1 TOMM40 NINL DIS3L2 KIF13B CHD8 LRP10
RBM47 RPTOR NPAS2 ABCC2 MCU COG7 CYP2S1 MBD4 R3HDM1 VTI1A SLC12A2 TMPO RNF19A HECW1 GFPT1 PRKCE MEGF9 NBEA ACTR2 SPATS2 NCOA6 DNAJB14 POLK MSI2 NCOA3
LPP AP2A2 ATP2A2 SCN8A TULP4 RSL1D1 AGMO ALDH1A1 ZNF507 NFIA ZNF618 TGIF1 HDAC8 ADNP MYO1E CYRIB NHP2 CSGALNACT1 RPRD2 UBE2R2 ANKRD27 CHD3 ACTN4 FBXO34 TGOLN2
LPAR1 PCED1B BCAS3 CEACAM6 ARID4B ATXN10 ARID2 TNFRSF1A CMTM4 PPARG MPRIP CYP24A1 ELOF1 PLCB1 AKT3 AKAP13 THSD4 SERPINE1 PPP4R3A SH3RF2 RHPN2 XRCC5 PRICKLE2 PLEKHA7 FAM222B
MPG FAM107B SLTM SEMA3C LTBP1 FOXK2 PCSK5 DOCK5 STAM2 EML4 STK39 PTGS2 COA1 MKLN1 JMJD1C SHANK2 MDFIC DEK TFPI SETBP1 ZRANB3 ZMAT4 MBTPS2 UBE2D2 BCL2L1

Gene set: A549 JQ1 10UM 24H
